# GSE95685 6 V 0 TCPOBOP MOUSE

Organism: Mus musculus
Source: Enrichr library RummaGEO DrugPerturbations 2025
Set type: genes differentially expressed after treatment with a drug or compound
Resource: https://rummageo.com/

Up-regulated or higher (31):
Tsku, Pnpla3, Surf6, Fosl2, Ikbke, Morc3, Shroom1, Klhl1, Ahr, Timm8a1, Xirp1, Synpo, Por, Rarb, Setd4, Cbr1, Rhbdd2, Ddt, Thrsp, Dusp9, Apoa4, Pla2g12a, Slc20a1, Cdk18, Cyb5a,
Katna1, Dtx4, Ybx3, Alas1, Ect2, Gadd45b

Down-regulated or lower (7):
Dnai1, Hnmt, Rab11fip4, Ppp1r3c, Crot, Apoc1, Apoh

Study: GSE95685
